Gene set: MLN4924 73014187 human GSE30531 sample 2647
Species: Homo sapiens
Database: Enrichr library Drug Perturbations from GEO
Study: GSE30531
Set type: genes differentially expressed after treatment with a drug or compound
Resource: http://www.ncbi.nlm.nih.gov/geo/

Up-regulated or higher (273):
ACTB ACTG1 ADM ADRM1 AEN AJUBA AK3 AKR1B1 ALDOA AMOTL2 ANKRD1 ANXA2 AP3S1 ASNS ATAD1 ATF3 ATF4 ATG12 ATP5F1B ATP5MG ATP5MK AVPI1 AXL BCAS2 BCCIP
BIRC2 BLCAP BLOC1S2 BOLA3 BUD31 CAV1 CCDC86 CCN1 CCN2 CCNB1IP1 CCT3 CDC37 CDK7 CDKN1A CHCHD4 CKS1B CMSS1 CNBP COA6 COX7A2L CS CT45A1 CT45A3 CYCS CYTOR
DAP3 DCTPP1 DDB2 DDIT4 DDX21 DDX47 DEPDC7 DHX33 DKC1 DKK1 DLEU1 DNAJA2 DRG1 DTL DUSP11 DUSP12 DUSP14 DUSP5 E2F7 EBNA1BP2 EEF1A1 EEF1A1P9 EEF2 EIF1 EIF2S1
EIF2S2 EIF3CL EIF3D EIF3H EIF3I EIF6 ELOF1 EMG1 ENO1 EPB41L4A-AS1 EPHA2 ESM1 ETS1 FABP5 FAM216A FAS FAU FBL FDXR FHL2 FTH1 FTH1P5 FTL GABARAPL1 GADD45A
GARS1 GAS5 GBE1 GCLM GDF15 GGCT GLO1 GLRX2 GNL3 GRPEL1 GRPEL2 GTF2H2 GTF3A H4C3 HACD3 HIF1A HIGD1A HSPA9 IARS1 IER5 IL24 ISCU JUN JUND KARS1
KHDC4 KRT18 KRTAP2-3 LDHA LIMA1 LYRM1 MAFF MAGEA3 MAPK6 MDM2 MED10 MICALL1 MIX23 MRI1 MRPL15 MRPL21 MRPL27 MRPL3 MRPL32 MRPL49 MRPS23 MRPS24 MRPS35 MTHFD2 NAA20
NARS1 NIFK NME1 NNMT NOC3L NOP56 NOP58 NOPCHAP1 NPIPB5 NPM3 NQO1 NSA2 NUAK2 PA2G4 PCLAF PDLIM1 PEA15 PFDN2 PHB2 PKD1P1 PLCXD2 PLK2 PMAIP1 PNO1 POLE3
PPIF PPM1D PPME1 PRDX1 PRDX6 PSAT1 PSMA1 PSMA6 PSMC3 PTTG1IP PUM3 RAB5IF RBM39 RGS2 RND3 RNF114 RPF2 RPL12 RPL19 RPL23A RPL27 RPL32 RPL35 RPL41 RPS18
RPS19 RPS2 RPS20 RPS21 RPS27L RPS5 RPS6 RPSA RRM2 RRM2B RRP1B RRS1 RSL24D1 RSRC2 SARS1 SCNM1 SDC4 SDE2 SERTAD2 SET SF3A3 SFN SLC3A2 SLC7A11 SLC7A5
SLIRP SMNDC1 SNAPC1 SNHG1 SNHG12 SNHG15 SNHG16 SNHG17 SNHG32 SNHG6 SNHG7 SNRPA SNRPG SRA1 SRP19 SRRM1 SRSF7 SRXN1 STK17A TAF1D TFRC TIGAR TIMM10 TIMM17A TKT
TMX2 TNFRSF12A TOMM20 TOMM7 TRIAP1 TRIB3 TRIM16 TRMT11 TUFT1 TXNRD1 UAP1 UBE2M UCA1 VDAC2 VPS72 WDR3 WDR74 YARS1 YBX1 YBX3 YRDC ZCCHC8 ZFAS1

Down-regulated or lower (327):
H3P6, MRPL51, NORAD, RUMY4, ERBB3, METTL23, COX7C, SNX10, IFITM3, NDUFAB1, UFC1, ITM2B, DYNLL1, DERA, TUBB4B, EMP3, ITGA6, TRMT5, MT-ND3, SUMO2, LOC100507263, ARL6IP5, BTF3, TUBB3, NUF2,
SLC5A3, COX5B, MAGEA4, YWHAE, TRIB2, CETN3, RPS8, RTN4, COX8A, PLS3, PLIN2, FLRT3, MT-ND4, TRMT112, ASPM, HSPA5, TOP2A, PLP1, RACGAP1, SRPX, RRAGA, HAPLN1, CEMIP2, MANSC1, RPS25,
ETFB, UGP2, TMSB4X, LMNB1, SH3KBP1, DEPDC1B, HLA-DRB5, NIPSNAP2, NUP37, SERPINA3, HSPB1, OAT, MANF, SELENOH, UBE2E3, SPCS1, ACSL3, PGM1, TGFA, ARPC1B, IL13RA2, S100A16, ISG20, ANXA5, TGFBI,
MINPP1, TMEM230, SNRPB2, PTTG1, MORF4L2, GABARAPL2, GABARAP, HSPA1A, CRYZ, HLA-DRA, HMGN2, UQCRQ, RNF145, RCN2, CCNB1, PRKAR2B, HSPA8, ACP6, ITGB8, DEK, HMGN3, SH3BGRL3, RPA3, ADD3, CTSC,
S100A10, RAN, SNX7, HMCN1, UBA3, MFAP2, PRNP, CTHRC1, ABHD17C, MICU2, EIF2A, ART3, TNC, SUCLG2, CHMP2A, RPS14P3, EYA1, UBA2, GNG5, HLA-A, HMMR, H1-0, IFNGR2, TMX4, SPARC,
HNRNPA2B1, GTF2IP1, ANXA1, NUCKS1, PEBP1, KPNA2, NDUFB10, PRC1, ITPRID2, S100A4, ANP32E, APP, S100A13, MEOX2, HNRNPA1, KIF20A, ERRFI1, MYL6, HLA-DRB1, HNRNPR, B2M, COX6B1, ANP32A, SELENOW, UQCRB,
MYH10, CD63, MORF4L1, C12orf57, DSTN, CDKN1B, LAPTM4A, TFAP2C, HSBP1, RNASEK, SACS, SPRY2, TIMP1, TUBB, VIM, MMADHC, SCP2, PLOD3, RBX1, TUBA1A, HSP90B1, PCDHB5, LINC01419, SLC20A1, WDR54,
ID1, CMTM6, PXYLP1, PHLDA1, ATP1A1, BAG3, HDAC1, TOP2B, CBX3, PBK, TNFRSF21, MT1HL1, SPOCK1, MRPS6, SOX11, P4HB, ANLN, DUT, CD59, UBB, IRF2BPL, LUZP6, OVOS2P, FAM3C, LINC00326,
IGF2BP3, ADI1, AURKA, UBE2S, KIF14, DLGAP5, RELL1, COX7A2, IFITM2, GNG10, PPP1CC, RPL22L1, MLLT11, TSPAN13, TIMP3, TM9SF2, MRPL53, ARHGAP12, CDK2AP1, PSAP, YWHAZ, C1QBP, H2AZ1, BEX3, GNE,
ATRAID, TFAP2B, SERPINE2, DPYSL2, FGF13, DPM1, SERINC1, CEMIP, ALDH1A3, PAPSS1, GNAS, PPIB, SERF2, ORMDL2, COL4A1, TMEM14A, BTBD3, UBE2C, MIA, NACA4P, PSMB4, TMSB10, MT-CO3, PFN1, SELENOK,
CCNDBP1, ZCCHC24, SYTL5, MIR100HG, CDK1, RAB13, SACK1D, PDHB, EID1, MORF4, PRR11, NDUFV2, COMMD8, ACADVL, HSPE1, RASSF8, HLA-DPA1, CHSY1, LOC100129361, S100A11, HPCAL1, STUB1, PLP2, MAGED1, TCF7L2,
INPP5F, RPS6KA3, PRDX5, RAD21, ATP5F1E, TMEM59, DYNLT3, TCEAL9, MIR1244-3, EPS8, S100A6, HSP90AB1, ETFA, HMGB1, HMGB2, CLIC4, COXFA4, DBI, PFN2, SMIM26, FXYD3, SSR4, WWTR1, KIFAP3, SDCBP,
INHBA, CKS2, GPAT3, HMGN1, ARL6IP1, DNAJA1, PDIA6, SH2B3, NAXE, TMEM258, OST4, SLC26A2, COA3, NPTN, TMBIM4, LGALS1, MT1H, CD96, S100A2, PRKAR1A, LAMB1, RPL36AL, MARCKSL1, HOXC6, SGK1,
LOXL4, DUSP6
